Organism: Homo sapiens
Source: Enrichr library LINCS L1000 Chem Pert Consensus Sigs
Set type: genes differentially expressed after treatment with a drug or compound
Resource: https://maayanlab.cloud/sigcom-lincs/#/Download

Up-regulated or higher (244):
ABHD4 ADD3 ADI1 AKR7A2 ALCAM ALDH2 ALDH9A1 ALOX5AP APOD AQP1 ARHGAP6 ARID5B ARMCX6 ATP5MC1 AZU1 BIN1 BMP4 C3 CAPG CARMIL1 CASP10 CCR7 CD44 CD9 CDK14
CDKN1B CEMIP CH25H CHI3L1 CHI3L2 CHMP4A CHPT1 CHST15 CHST2 CKB CLCN3 CLDN10 CLU CNN3 COG7 COL9A3 COLEC12 COPS7A CPD CRYM CSGALNACT1 CSTA CTSH CX3CR1 CXCL13
CXCL5 CYBB CYBRD1 CYP1B1 DDAH2 DDIT4 DEFB1 DHRS3 DHRS9 DIRAS3 DKK1 DOK5 DRC9 ECI2 EFEMP2 EFNB2 EHF EIF5A ELANE ENC1 ENO2 ERAP2 EVI2A FABP4 FABP7
FAM107A FAR2 FAXDC2 FGR FKBP9 FN1 FOSL2 FPR1 FTH1 GABRP GASK1B GIMAP4 GIMAP5 GLUL GPM6A GPR183 GPRC5B GPX1 GRB7 HNMT HOXB2 ID1 ID2 ID3 ID4
IFNGR1 IKZF1 IQCK IRF6 KCNJ2 KCNN4 KDELR3 KLK10 KRT5 LCN2 LITAF LRRC17 LTBP3 LTF MAL MAN1C1 MBOAT7 METRN MICALL1 MILR1 MLLT11 MMP12 MMP7 MS4A1 MSMB
MT1E MT1F MT1G MT1M MT1X MTMR11 MYB NDRG2 NEBL NEU1 NIPSNAP2 NKX3-1 NOD2 NPIPB3 NPY NQO1 NT5E NTS OLFM4 PADI2 PBX1 PDCD4 PDE4B PDLIM4 PDP1
PDZK1IP1 PI3 PIM1 PJA2 PKIG PLBD1 PLCB3 PLEKHB1 PLIN3 PLPP3 PLSCR4 PNMA2 POLR2G PPOX PRKCA PRSS21 PSMB8 PTGS2 PTX3 PUF60 RAB13 RARRES1 RASSF2 RBBP4 RELB
RGCC RGS4 RIN2 RNASE2 RNASE3 RNASE6 RNASET2 RRAS RTN3 RUBCNL S100A12 S100A7 S100A9 S100P SAT1 SAV1 SCARA3 SCGB1A1 SCRG1 SELENBP1 SERPINB3 SERPINB6 SERPINB9 SIRT3 SLC15A2
SLC22A4 SLC25A37 SLC2A5 SLC7A7 SLPI SMARCA1 SOD2 SOX9 SRGN ST6GAL1 SYT1 TACSTD2 TBL1XR1 TCN1 TGFBR2 TGIF1 TGM2 TLR4 TM4SF1 TMC5 TMT1A TNFAIP6 TNFAIP8 TNFSF10 TRIM29
TRIM38 TRIOBP TRIP6 TRPS1 TSC22D1 TSPAN31 TSPAN8 TSPO TUBB2A UBQLN2 VSNL1 YBX3 ZFP36L2 ZNF264 ZNF544 ZNF586 ZNF587 ZNF606 ZSCAN18

Down-regulated or lower (244):
ABCB1, ABCC5, ACTA2, ACTN4, ADAM23, ADAMTS3, ADGRF5, ADGRG2, ADGRL2, ADH1B, ADH5, ADRM1, AEBP1, ALB, ANGPTL3, AOC1, APOB, ASPN, ASS1, B4GALT6, BHMT2, BSG, BTG3, C2CD5, C7,
CADM1, CANT1, CASP3, CASP7, CCL5, CD163, CDC45, CHEK2, CHMP6, CLIC5, CLTB, COL15A1, COL6A2, COMP, COXFA4L2, CRK, CRP, CTPS1, CTSA, CTSV, CTSZ, CUL1, CYP2E1, DCPH1, DDX60,
DENND1B, DHRS2, DLC1, DMD, DPY19L1, DST, DYRK3, EDEM1, EIF5B, ENPEP, EPHA4, ERP44, ESR1, EXT1, FAM120A, FASTKD5, FBXO11, FBXW7, FGG, FKBP1A, FMO3, FUT1, FUT8, GALNT6, GCH1,
GLS, GNAS, GOLM1, GPNMB, HABP2, HACD2, HBB, HLA-DPA1, HLA-DPB1, HOMER2, HOXD1, HPGD, HSD17B2, HSD17B6, HSPA1A, HTR2B, HTRA1, HYAL1, HYOU1, IARS2, IFI27, IFI44, IFI44L, IGF2BP3, IGFBP2,
IL13RA2, IL32, INA, INPP4B, ISG15, ITGA1, ITGA4, JAK1, JMJD6, KCNK12, KCNS3, KLF6, KRT19, KRT23, LAMP5, LARP1, LDHA, LECT2, LGR4, LIMA1, LRRC15, LUM, LY6E, LYST, MAN2A1,
MAPKAPK2, MBD2, MCCC2, MECOM, MEIS2, METAP1, MGLL, MMP1, MMP10, MMP9, MPPED2, MPZL2, MREG, MTRR, MX1, MYH11, MYLK, MYO1B, MYO1D, NCOA2, NOAZFP, NPTX2, NR2F6, NR3C1, NRCAM,
NUAK1, ORC1, P3H2, PAPOLA, PCDH17, PCGF3, PCSK6, PDE10A, PDZK1, PFKL, PGAM1, PIGA, PKP2, PLCXD1, PLEKHA1, PLEKHM1, PLN, PLXNA2, PLXNC1, PLXND1, PON1, POSTN, PPP1R12A, PRPF4, PSG5,
PSMA7, PSMD6, PTGER4, PTPN3, PTPRC, QSOX1, RAD23B, RARRES2, RFK, RFTN1, RGS5, ROBO1, RTN2, RUNX3, SCAF4, SCGB1D2, SCGB2A1, SCGB2A2, SCUBE2, SERPINA1, SERPINA5, SERPINA7, SERPINF1, SERPING1, SFTPB,
SHOX2, SKP2, SLC19A2, SLC35D1, SLC6A8, SMAD1, SMAD7, SMPDL3A, SPINK1, ST3GAL6, STAT1, STK10, STK26, SYCP2, SYNE1, TAGLN, TBC1D9, TENM3, TENT5A, THBS2, THBS4, TIMP3, TMEM70, TMX4, TNFRSF21,
TNFSF4, TPBG, TPSAB1, TSPAN13, TSPAN7, TTR, U2AF1, UBE2G2, UGT2A3, UGT2B4, VPS13A, VPS4B, WASF1, YTHDF1, ZBTB10, ZCCHC2, ZDHHC13, ZG16, ZNF281

Set: Saquinavir
